Organism: Homo sapiens
Source: Harmonizome dataset LINCS L1000 CMAP Chemical Perturbation Consensus Signatures
Set type: small molecule perturbation
Association: gene-small molecule associations by differential expression of gene following small molecule perturbation
Measurement: gene expression by L1000 assay

Increased expression (40):
XIC SH2D3C LPAR3 THAP11 RAB11FIP2 ZNF133 SCGB1A1 TLR2 ATAD5 FXYD3 DCAF4 SCGB1D1 SLC52A1 CCR3 GRHPR OPRK1 ATXN2L SRCAP AIRE FOXD3 SDS ZNF362 RASA2 PCMTD2 FOXN3-AS2
RCAN3 GALT ZNF549 PRG3 TLX2 TRHR POLR2J4 SORL1 BGN CEACAM6 NPEPL1 CYP2F1 DOCK4 TP73 GPR161

Decreased expression (47):
- RPS4Y1 (ribosomal protein S4 Y-linked 1)
- CDC42 (cell division cycle 42)
- ELOVL6 (ELOVL fatty acid elongase 6)
- GNAI1 (G protein subunit alpha i1)
- MAPKAPK3 (MAPK activated protein kinase 3)
- RNH1 (ribonuclease/angiogenin inhibitor 1)
- TAF15 (TATA-box binding protein associated factor 15)
- POM121L9P (POM121 transmembrane nucleoporin like 9, pseudogene)
- PFKL (phosphofructokinase, liver type)
- NR2F1 (nuclear receptor subfamily 2 group F member 1)
- ATMIN (ATM interactor)
- PRKACG (protein kinase cAMP-activated catalytic subunit gamma)
- PGK2 (phosphoglycerate kinase 2)
- STXBP2 (syntaxin binding protein 2)
- OPN3 (opsin 3)
- SLC1A4 (solute carrier family 1 member 4)
- NRIP1 (nuclear receptor interacting protein 1)
- RTRAF (RNA transcription, translation and transport factor)
- RAD23B (RAD23 nucleotide excision repair protein B)
- ROR1 (ROR family WNT receptor 1)
- PDE1A (phosphodiesterase 1A)
- SMCP (sperm mitochondria associated cysteine rich protein)
- BST2 (bone marrow stromal cell antigen 2)
- CHMP4A (charged multivesicular body protein 4A)
- PTGER4 (prostaglandin E receptor 4)
- LRRC75B (leucine rich repeat containing 75B)
- CCDC7 (coiled-coil domain containing 7)
- APOLD1 (apolipoprotein L domain containing 1)
- TMSB15A (thymosin beta 15A)
- MUC6 (mucin 6, oligomeric mucus/gel-forming (gene/pseudogene))
- LDHC (lactate dehydrogenase C)
- PEX26 (peroxisomal biogenesis factor 26)
- PPP3R1 (protein phosphatase 3 regulatory subunit B, alpha)
- CLIC2 (CLIC family member 2)
- EFNA1 (ephrin A1)
- DNAJC22 (DnaJ heat shock protein family (Hsp40) member C22)
- TAF5L (TATA-box binding protein associated factor 5 like)
- DENND2D (DENN domain containing 2D)
- MTMR9 (myotubularin related protein 9)
- CEP112 (centrosomal protein 112)
- WDR6 (WD repeat domain 6)
- WDR82 (WD repeat domain 82)
- FAM110B (family with sequence similarity 110 member B)
- MS4A5 (membrane spanning 4-domains A5)
- CCL13 (C-C motif chemokine ligand 13)
- PARP6 (poly(ADP-ribose) polymerase family member 6)
- NPR3 (natriuretic peptide receptor 3)

Gene set: BRD-K53636670
